Gene set: Monocrotaline_CHP-212
Species: Homo sapiens
Database: Harmonizome dataset Tahoe Therapeutics Tahoe 100M Perturbation Atlas
Description: Monocrotaline perturbation in CHP-212 cell line (Tahoe Therapeutics)
Set type: drug perturbation
Association: gene-drug perturbation associations by differential expression of gene following drug perturbation
Measurement: gene expression by RNA-seq

Increased expression (100):
DDX1, FAM13A, HELZ, LPIN1, ZNF292, HSP90AB1, RBPJ, NAMPT, OGA, UBR5, KDM3A, MDM2, DSCAM, MEF2A, ANXA2, XPO1, DDIT4, MAP1B, SPTBN1, NPEPPS, TNKS, PKM, PPM1D, MARCHF6, MLLT10,
SSBP2, UBA6, WDR45B, SPAG9, ITPRID2, KMT2E, ARID4B, PICALM, SETD5, HMGB2, MATR3, SMG7, WAC, RAD21, MXI1, TAF1D, SUCO, SRP54, RNF145, NUP58, CDC27, RHOA, NFE2L1, MMAB, RSRC2,
RTN4, YEATS2, SLMAP, P4HB, CSNK1G1, PFKFB4, HSPA5, PJA2, NCKAP1, SOX9, PRKDC, TOP2A, HNRNPM, CHD1, UBE2O, YME1L1, GOLGA4, PPP1R15B, EIF4A2, CASC3, YTHDC1, TOP1, SEC31A, DYRK1A, SEPTIN7,
UBA2, USP3, QKI, ASCC3, SLC25A36, KMT2C, IST1, GBE1, COPS2, NEK7, LCORL, CCNY, NPM1, CD36, GNA13, AFDN, WDR36, UBC, MARK3, APP, VAPA, TRA2A, ZFAND3, USPL1, ADAM9

Decreased expression (100):
- IGF2 (insulin like growth factor 2)
- LSAMP (limbic system associated membrane protein)
- NRG1 (neuregulin 1)
- NALF1 (NALCN channel auxiliary factor 1)
- VCL (vinculin)
- PTPRD (protein tyrosine phosphatase receptor type D)
- FMN1 (formin 1)
- THSD4 (thrombospondin type 1 domain containing 4)
- EXT1 (exostosin glycosyltransferase 1)
- RBMS3 (RNA binding motif single stranded interacting protein 3)
- BCAS3 (BCAS3 microtubule associated cell migration factor)
- BPTF (bromodomain PHD finger transcription factor)
- ZNF804A (zinc finger protein 804A)
- RNF213 (ring finger protein 213)
- SLIT2 (slit guidance ligand 2)
- CRH (corticotropin releasing hormone)
- PRKCA (protein kinase C alpha)
- LRFN5 (leucine rich repeat and fibronectin type III domain containing 5)
- KLHL13 (kelch like family member 13)
- MAPK10 (mitogen-activated protein kinase 10)
- ANTXR1 (ANTXR cell adhesion molecule 1)
- CADM2 (cell adhesion molecule 2)
- PLAT (plasminogen activator, tissue type)
- NREP (neuronal regeneration related protein)
- ZSWIM6 (zinc finger SWIM-type containing 6)
- GREM2 (gremlin 2, DAN family BMP antagonist)
- ZBTB20 (zinc finger and BTB domain containing 20)
- IMMP2L (inner mitochondrial membrane peptidase subunit 2)
- SYT1 (synaptotagmin 1)
- COL4A5 (collagen type IV alpha 5 chain)
- RAD51B (RAD51 paralog B)
- CPED1 (cadherin like and PC-esterase domain containing 1)
- COL1A1 (collagen type I alpha 1 chain)
- DNM3 (dynamin 3)
- PTPRM (protein tyrosine phosphatase receptor type M)
- PTPRK (protein tyrosine phosphatase receptor type K)
- SMARCC1 (SWI/SNF related BAF chromatin remodeling complex subunit C1)
- DNAH14 (dynein axonemal heavy chain 14)
- LRP1B (LDL receptor related protein 1B)
- BICD1 (BICD cargo adaptor 1)
- TPM1 (tropomyosin 1)
- BMPR2 (bone morphogenetic protein receptor type 2)
- PACS1 (phosphofurin acidic cluster sorting protein 1)
- AKAP12 (A-kinase anchoring protein 12)
- GAPDH (glyceraldehyde-3-phosphate dehydrogenase)
- FNDC3A (fibronectin type III domain containing 3A)
- TMSB10 (thymosin beta 10)
- RPL35A (ribosomal protein L35a)
- ACTG1 (actin gamma 1)
- TCF7L2 (transcription factor 7 like 2)
- EGR1 (early growth response 1)
- CACNA2D1 (calcium voltage-gated channel auxiliary subunit alpha2delta 1)
- GLCCI1 (glucocorticoid induced 1)
- CUX1 (cut like homeobox 1)
- VMP1 (vacuole membrane protein 1)
- RPL23 (ribosomal protein L23)
- CEMIP (cell migration inducing hyaluronidase 1)
- DACH2 (dachshund family transcription factor 2)
- STK38L (serine/threonine kinase 38 like)
- LPP (LIM domain containing preferred translocation partner in lipoma)
- ST6GALNAC3 (ST6 N-acetylgalactosaminide alpha-2,6-sialyltransferase 3)
- ATRX (ATRX chromatin remodeler)
- RPL34 (ribosomal protein L34)
- IGFBP3 (insulin like growth factor binding protein 3)
- CNTN4 (contactin 4)
- KCNIP4 (potassium voltage-gated channel interacting protein 4)
- PLEKHA5 (pleckstrin homology domain containing A5)
- SOX4 (SRY-box transcription factor 4)
- NPAS2 (neuronal PAS domain protein 2)
- PDZRN3 (PDZ domain containing ring finger 3)
- UNC5C (unc-5 netrin receptor C)
- IGFBP5 (insulin like growth factor binding protein 5)
- EFNA5 (ephrin A5)
- FHIT (fragile histidine triad diadenosine triphosphatase)
- TLE4 (TLE family member 4, transcriptional corepressor)
- MBD5 (methyl-CpG binding domain protein 5)
- TRIO (trio Rho guanine nucleotide exchange factor)
- ARID1B (AT-rich interaction domain 1B)
- STXBP5 (syntaxin binding protein 5)
- SIK2 (salt inducible kinase 2)
- FERMT2 (FERM domain containing kindlin 2)
- RAP1B (RAP1B, member of RAS oncogene family)
- PCDH9 (protocadherin 9)
- PCDH15 (protocadherin related 15)
- MX2 (MX dynamin like GTPase 2)
- IL1RAPL1 (interleukin 1 receptor accessory protein like 1)
- LINGO2 (leucine rich repeat and Ig domain containing 2)
- RIGI (RNA sensor RIG-I)
- PTPRE (protein tyrosine phosphatase receptor type E)
- TPT1 (tumor protein, translationally-controlled 1)
- ADAMTS1 (ADAM metallopeptidase with thrombospondin type 1 motif 1)
- SP100 (SP100 nuclear body protein)
- DIAPH2 (diaphanous related formin 2)
- SMYD3 (SET and MYND domain containing 3)
- TRPS1 (transcriptional repressor GATA binding 1)
- PCNX4 (pecanex 4)
- CACNB2 (calcium voltage-gated channel auxiliary subunit beta 2)
- PDE10A (phosphodiesterase 10A)
- RPTOR (regulatory associated protein of MTOR complex 1)
- PBX1 (PBX homeobox 1)
